Organism: Mus musculus
Source: Enrichr library RNAseq Automatic GEO Signatures Mouse
Set type: genes differentially expressed between conditions of a GEO RNA-seq study

Up-regulated or higher (250):
Aadat, Acly, Acot1, Acot12, Acot4, Acsl1, Adck5, Adgrf1, Adgrf5, Adtrp, Agtr1a, Agxt, Ahcy, Akr1c19, Aldoc, Amdhd1, Amigo1, Amigo2, Amy1, Ang, Apom, Arih2, Asl, Aspdh, Tat,
Atg4d, Atosa, AU022252, Bag3, Bag4, BC089597, Bmp2, Brap, C8b, Cadm4, Camk1d, Capn10, Ccdc117, Cd163, Cdc50b, Cdip1, Cep85l, Ces1b, Ces2a, Cfhr1, Chp1, Chrna2, Crat, Creb3l3, Cth,
Cxcl13, Cyp1a2, Cyp2c29, Cyp2c37, Cyp2c40, Cyp2c50, Cyp2c54, Cyp2c67, Cyp2c68, Cyp2c69, Cyp2d9, Cyp4a10, Cyp4a14, Cyp4a31, Cyp4a32, Cyp4b1, Cyp51, Cyp7b1, Cyp8b1, Dcaf6, Ddt, Dennd5b, Dhcr7, Dnajb1, Dnajb2,
Dnase1l3, Dpyd, Edrf1, Ehhadh, Elovl2, Elovl3, Enho, Epb41l4b, Ephx2, Epop, Erg28, Etnppl, Exoc3l2, F10, Fam13a, Fam222a, Fam47e, Farp2, Fbxo21, Fbxo34, Fcna, Fdps, Foxa3, Gaa, Gapdhrt,
Gcnt4, Gfra1, Gk, Glce, GM43738, Gm4952, Gm8893, Gnmt, Grsf1, Gsta2, Gsto1, Gstp1, Gstt2, Gys2, Hacl1, Hbs1l, Hectd1, Hhip, Hsd17b7, Hsdl2, Hsp90aa1, Hspa1b, Hspa8, Hsph1, Hykk,
Idi1, Igfbp2, Il12rb1, Ilrun, Inhca, Ints6, Itih2, Kcnk5, Kif21a, Klhdc3, Lcat, Lhpp, Lifr, Lipg, Lrrc15, Lss, Marco, Marf1, Mat1a, Mcm10, Mmab, Mogs, Mrpl15, Msmo1, Mtarc1,
Mtx3, Mup-ps8, Mup12, Mup14, Mup16, Mup21, Mup3, Mup7, Mvd, Mvk, Nags, Naprt, Notum, Npc1, Npr2, Nsdhl, Obp2a, Osbp2, Paics, Pank1, Pdia5, Pdk1, Pir, Pon1, Ppat,
Prlr, Proser2, Psmd9, Ptprb, Rab30, Ralgapa2, Rapgef4, Rdh11, Reps1, Retsat, Ric1, Rnf103, Zfp36, RP23-220F20.2, Sall1, Scamp1, Scap, Scnn1a, Sec16b, Serpina1a, Serpina1d, Serpina1e, Serpinb1a, Slc10a1, Slc13a2,
Slc16a10, Slc19a2, Slc1a2, Slc22a5, Slc25a13, Mup1, Slc25a22, Slc25a32, Slc35e2, Slc6a12, Slco1a4, Slco2a1, Smim13, Snhg11, Snrk, Sorbs3, Sqle, Srebf2, Stard4, Stip1, Sult2a8, Sun2, Susd4, Tdo2, Tedc2,
Tent5c, Tfrc, Tle1, Tm6sf2, Tm7sf2, Tmed5, Tmem243, Tmem266, Tmem82, Tmt1b, Tmtc2, Tnfaip8l1, Tprkb, Tspan31, Tspan33, Ttc36, Ttyh1, Tuba4a, Ugt1a9, Ugt2b38, Ugt3a1, Uspl1, Vipr1, Zfp707, Zfpm1

Down-regulated or lower (250):
9030619P08Rik, Abcb1a, Abcg1, Acot9, Actb, Adam11, Adamts2, Adamtsl2, Adgrv1, Amz1, Anxa1, Anxa2, Anxa4, Anxa5, Aqp7, Aqp8, Arhgap10, Arhgdia, Arhgdib, Arhgef2, Arl4c, Bgn, Capg, Capn6, Casp12,
Ccdc120, Ccdc3, Ccdc80, Ccl2, Ccn5, Ccr2, Cd63, Cd74, Cd9, Cfap44, Cfap69, Clca3a1, Clec4a3, Clec7a, Clip2, Cnn2, Col12a1, Col1a1, Col1a2, Col3a1, Col4a1, Col4a2, Col5a1, Col5a2, Col6a1,
Col6a2, Col6a3, Col8a1, Cotl1, Cpxm1, Creb3l1, Csf2rb2, Csrp1, Cstb, Ctss, Cx3cr1, Cxcl16, Cyb561, Cyp2a22, Cyp4f18, Cyth4, Dbn1, Ddr1, Dpt, Ehd2, Eif4e3, Eln, Emp1, Entpd2, Ephb2,
Esyt1, Evl, Fabp3, Fabp4, Fblim1, Fbn1, Flna, Fndc10, Frzb, Fstl1, Fxyd5, Gadd45a, Gbe1, Golm1, Gpnmb, Gpr35, Gprc5b, Gpx3, Gramd1b, Gsn, Gsta1, Gstm3, H2-Aa, H2-Ab1, H2-DMa,
H2-DMb1, H2-Eb1, H2-M2, H2-Q1, Haus8, Hexb, Hk2, Ifi27l2b, Ifi30, Ifit3, Ikbke, Il1rn, Inpp5d, Insyn1, Iqgap1, Isg15, Itgax, Itgb2, Itgb5, Itm2c, Jpt1, Kbtbd11, Krt8, Lama2, Laptm5,
Lcn2, Lgals1, Lgals3, Lgals3bp, Limk1, Loxl1, Loxl2, Lpl, Ltbp3, Lum, Ly6a, Ly6d, Ly6e, Ly9, Mapt, Mas1, Mmp12, Mmp2, Morc4, Mpeg1, Mr1, Mrc2, Ms4a4a, Ms4a6c, Mthfd1l,
Mtmr11, Myadm, Myo1f, Myo1g, Myo9b, Myof, Niban2, Nid1, Nrep, Ntrk2, Olfml3, Id3, Orm2, Osbpl3, Oxct1, P3h3, Parvg, Pcolce, Pdgfrb, Pdlim2, Pea15a, Pgd, Pkm, Pak1, Pla2g7,
Plac8, Plat, Plcb2, Plekha1, Pls1, Pparg, Ppfia4, Ppt1, Prelp, Prnp, Psd4, Psmb8, Rcn3, Robo2, Rragd, Rtn4, S100a11, S100a4, S1pr2, Sack1a, Samd9l, Cd36, Scd2, Selplg, Sema3b,
Serpina12, Serpina7, Serpinb6b, Serpinh1, Spp1, Sh3pxd2b, Shc2, Slamf8, Slc13a3, Slc17a4, Slc44a3, Slc6a8, Lat2, Smpd3, Sorl1, Sp140, Sparc, Sprr1a, Sptlc2, Ssc5d, St6galnac4, Stat5a, Svep1, Tagln2, Tbc1d31,
Tceal8, Tgfbi, Tgm2, Thbs1, Them6, Themis, Tmem176b, Tmem43, Tmem86a, Tmsb4x, Tnfsf12, Tpm1, Trim7, Ttc39a, Tuba1a, Tuft1, Uap1l1, Uba7, Ubd, Ucp3, Unc5b, Usp18, Vat1, Vim, Xaf1

Set: Signatures Nash Hepatokine Tsukushi GSE119340 1
Study: GSE119340
